Tofacitinib (citrate)_PANC-1
Homo sapiens, Harmonizome dataset Tahoe Therapeutics Tahoe 100M Perturbation Atlas

Tofacitinib (citrate) perturbation in PANC-1 cell line (Tahoe Therapeutics)

Set type: drug perturbation
Association: gene-drug perturbation associations by differential expression of gene following drug perturbation
Measurement: gene expression by RNA-seq

Increased expression (100):
- AKAP12 (A-kinase anchoring protein 12)
- FTH1 (ferritin heavy chain 1)
- UACA (uveal autoantigen with coiled-coil domains and ankyrin repeats)
- ERRFI1 (ERBB receptor feedback inhibitor 1)
- SRRM2 (serine/arginine repetitive matrix 2)
- HSP90AA1 (heat shock protein 90 alpha family class A member 1)
- SUPT5H (SPT5 homolog, DSIF elongation factor subunit)
- RPS3 (ribosomal protein S3)
- MYH9 (myosin heavy chain 9)
- PABPC1 (poly(A) binding protein cytoplasmic 1)
- HSP90AB1 (heat shock protein 90 alpha family class B member 1)
- VEGFA (vascular endothelial growth factor A)
- EEF2 (eukaryotic translation elongation factor 2)
- RPS12 (ribosomal protein S12)
- ENO1 (enolase 1)
- RPS17 (ribosomal protein S17)
- RPL37A (ribosomal protein L37a)
- AKT2 (AKT serine/threonine kinase 2)
- HSPA9 (heat shock protein family A (Hsp70) member 9)
- EGR1 (early growth response 1)
- ANKRD11 (ankyrin repeat domain 11)
- RPS2 (ribosomal protein S2)
- RACK1 (receptor for activated C kinase 1)
- SET (SET nuclear proto-oncogene)
- MCL1 (MCL1 apoptosis regulator, BCL2 family member)
- RPS8 (ribosomal protein S8)
- EIF3A (eukaryotic translation initiation factor 3 subunit A)
- SLC35F3 (solute carrier family 35 member F3)
- RPS6 (ribosomal protein S6)
- RPL9 (ribosomal protein L9)
- ANGPTL4 (angiopoietin like 4)
- PTK2 (protein tyrosine kinase 2)
- HSPA8 (heat shock protein family A (Hsp70) member 8)
- TPM3 (tropomyosin 3)
- MSN (moesin)
- EEF1A1 (eukaryotic translation elongation factor 1 alpha 1)
- RPL11 (ribosomal protein L11)
- DSTN (destrin, actin depolymerizing factor)
- DNAJC5 (DnaJ heat shock protein family (Hsp40) member C5)
- LDHA (lactate dehydrogenase A)
- HSP90B1 (heat shock protein 90 beta family member 1)
- PTPN14 (protein tyrosine phosphatase non-receptor type 14)
- PLEKHG2 (pleckstrin homology and RhoGEF domain containing G2)
- ZNF146 (zinc finger protein 146)
- BAZ1B (bromodomain adjacent to zinc finger domain 1B)
- SESN2 (sestrin 2)
- EIF4G1 (eukaryotic translation initiation factor 4 gamma 1)
- PTP4A2 (protein tyrosine phosphatase 4A2)
- HNRNPC (heterogeneous nuclear ribonucleoprotein C)
- LRRFIP1 (LRR binding FLII interacting protein 1)
- APLP2 (amyloid beta precursor like protein 2)
- RNF220 (ring finger protein 220)
- TPT1 (tumor protein, translationally-controlled 1)
- CARS1 (cysteinyl-tRNA synthetase 1)
- P4HB (prolyl 4-hydroxylase subunit beta)
- KTN1 (kinectin 1)
- PAF1 (PAF1 component of Paf1/RNA polymerase II complex)
- TAF15 (TATA-box binding protein associated factor 15)
- RPS7 (ribosomal protein S7)
- FTL (ferritin light chain)
- IGF2BP2 (insulin like growth factor 2 mRNA binding protein 2)
- BNIP3 (BCL2 interacting protein 3)
- CSNK1A1 (casein kinase 1 alpha 1)
- HPCAL1 (hippocalcin like 1)
- NCOR2 (nuclear receptor corepressor 2)
- IGF2BP3 (insulin like growth factor 2 mRNA binding protein 3)
- PLOD2 (procollagen-lysine,2-oxoglutarate 5-dioxygenase 2)
- EIF4B (eukaryotic translation initiation factor 4B)
- RPS27A (ribosomal protein S27a)
- P4HA1 (prolyl 4-hydroxylase subunit alpha 1)
- RPL26 (ribosomal protein L26)
- RPS18 (ribosomal protein S18)
- HNRNPA1 (heterogeneous nuclear ribonucleoprotein A1)
- NPM1 (nucleophosmin 1)
- SMYD3 (SET and MYND domain containing 3)
- YBX1 (Y-box binding protein 1)
- HSPD1 (heat shock protein family D (Hsp60) member 1)
- SLK (STE20 like kinase)
- B2M (beta-2-microglobulin)
- PITPNC1 (phosphatidylinositol transfer protein cytoplasmic 1)
- RPL7 (ribosomal protein L7)
- CALCOCO2 (calcium binding and coiled-coil domain 2)
- CTTN (cortactin)
- MATR3 (matrin 3)
- RHOA (ras homolog family member A)
- AKAP13 (A-kinase anchoring protein 13)
- NACA (nascent polypeptide associated complex subunit alpha)
- CDC42BPA (CDC42 binding protein kinase alpha)
- EIF1 (eukaryotic translation initiation factor 1)
- RPL7A (ribosomal protein L7a)
- ZFP36 (ZFP36 zinc finger CCCH-type)
- RPS25 (ribosomal protein S25)
- STAT3 (signal transducer and activator of transcription 3)
- RSL1D1 (ribosomal L1 domain containing 1)
- FOSL1 (FOS like 1, AP-1 transcription factor subunit)
- RPL31 (ribosomal protein L31)
- DKC1 (dyskerin pseudouridine synthase 1)
- EPRS1 (glutamyl-prolyl-tRNA synthetase 1)
- RPS13 (ribosomal protein S13)
- GBE1 (1,4-alpha-glucan branching enzyme 1)

Decreased expression (100):
VIM, TMSB10, SCD, TM4SF1, ACTN4, GAPDH, AHNAK, PTMA, TMEM123, SPAG9, S100A6, HSPA5, ZCCHC7, TRIO, MYOF, SERPINE1, RPS16, CRIM1, SDK1, SNX14, ATP13A3, ANXA2, YWHAZ, ICAM1, HNRNPA2B1,
EEPD1, CD59, MORF4L2, COL18A1, ITGA2, SLC38A2, LMNA, TAF1D, TAOK1, UBAP2, FMNL2, BIRC6, NF1, DSCAM, ANLN, EFNA5, KLF6, H1-0, FRMD5, PARP14, TRA2A, CTSD, REV3L, KMT2E, MCTP1,
ZNF217, GRK5, PHLDA1, SLC4A7, OGA, BIRC2, SPATS2L, IRF2BP2, ANKRD28, ATF6, WDR45B, SHTN1, WASF2, RAP1B, RPL28, MARF1, INTS6, VCL, LRPPRC, ACTG1, HMGB1, UBASH3B, TPX2, SMG1, TUBB,
RBM39, BSG, SUCO, CAVIN1, MEF2A, MON2, SEMA3C, PIK3C2A, ABTB2, RIGI, HMGA2, TSC22D2, RAB3GAP1, NUCKS1, PNRC1, CCND1, FLNB, EIF2AK1, POLR2A, RNMT, DST, NABP1, PERP, NIPBL, USP15
